TAK-901_CHP-212
Homo sapiens, Harmonizome dataset Tahoe Therapeutics Tahoe 100M Perturbation Atlas

TAK-901 perturbation in CHP-212 cell line (Tahoe Therapeutics)

Set type: drug perturbation
Association: gene-drug perturbation associations by differential expression of gene following drug perturbation
Measurement: gene expression by RNA-seq

Increased expression (100):
DDX1, VCL, HSP90AA1, GAPDH, TLE4, RPS6, FMN1, ZSWIM6, VMP1, VIM, RPL23, LPIN1, TPT1, ACTG1, EXT1, RPL19, HSP90AB1, PRRC2C, RPL37A, EIF1, EEF2, RPS3, DST, LUC7L3, HSP90B1,
B2M, SLIT2, RPL26, CSNK1A1, SLC38A2, SRRM2, DSCAM, HNRNPC, PABPC1, MYH9, HIVEP2, RPS12, CUL3, GPATCH8, NPM1, NFAT5, ITPRID2, INTS6, MED13, ASH1L, RPS27A, HNRNPA1, BPTF, VEGFA, GOLGB1,
TPM1, SON, KLHL13, RPS17, RPL7, RPS23, MCL1, HNRNPH1, MACF1, RPS19, KTN1, FNDC3A, PPFIBP1, TRIO, TCF7L2, LPP, TCF12, RPS27, PDLIM5, AKAP12, ENO1, GATA3, RPL32, DNAJC5, RACK1,
TNFAIP3, RPL30, RBM39, TOP1, RSRC2, DDX5, CTNNA1, PTMA, RPL36, ZNF292, RPL7A, MYO1E, EIF4B, MBTD1, CTNND1, HNRNPA2B1, ANKS1A, TPST1, PTPRE, ARIH1, RPS8, EIF2AK2, PLAT, TPR, NIPBL

Decreased expression (100):
IGF2, NRG1, LSAMP, GULP1, RBMS3, NCAM2, NREP, FRMD4A, CPED1, CADM2, DLC1, LIMCH1, SYT1, MAPK10, IL1RAPL1, FHIT, NALF1, PTPRD, BMPR2, RBMS1, PCDH9, SCD, GPC5, HSPA5, TENT5A,
AKT3, AUTS2, SPAG16, ATRNL1, POU2F1, ANGPT1, USP3, CNTN4, SLC8A1, TOX, PCDH15, CEMIP, KCTD16, KIF26B, ROBO1, RHOBTB3, SCN9A, GARS1, UBE2E2, CDH2, IGFBP4, EDEM3, NBEA, ADAMTS19, CDH10,
CACNA2D1, MEF2A, EPHA3, RAPGEF4, COL3A1, GDF15, PRMT2, KCNT2, LINGO2, ADGRG6, DNAH14, FREM1, IGFBP5, PRTG, PHLDA1, PREPL, AUH, EDNRA, GNG2, KCNIP4, CDON, COL6A6, PRR16, GPC6, NPEPPS,
NFIX, ADAMTS5, ABCC4, PIK3C2G, RFC3, MAPK1IP1L, EVL, CRADD, ZNF124, MBD5, HIBADH, ANKS1B, ADGRB3, LRRC7, SEMA6D, IFI16, FAM162A, KLF10, ELMO1, ESRRG, RALYL, ACSL3, GRK3, DKK2, MYLK
